Organism: Mus musculus
Source: Enrichr library RNAseq Automatic GEO Signatures Mouse
Set type: genes differentially expressed between conditions of a GEO RNA-seq study

Up-regulated or higher (250):
Thy1, Bmper, Gpm6b, Fmo1, Tceal1, Epyc, Serpini1, Cdkn1c, Matn2, Shc4, Cers4, Lamc3, Pcsk5, Cd34, Lama4, Sod3, Pla1a, Zbtb8os, Shox2, Gpr176, Ccn5, Zfp9, Igsf10, Mrc2, Penk,
Fbn2, Col5a1, Itm2a, Plat, Col25a1, Frmd4a, Aqp1, Gjc1, Slc16a10, Hspg2, Thbs2, Enpp2, Epha7, Pde10a, Epm2a, Lama2, Cped1, Kcnn3, Dio2, Cxcr6, Ereg, C1ra, Nid2, Fzd1, Htra3,
Adamts5, Cyria, Serpinh1, Tcf4, Fut9, Lrp1, Peg10, Vim, Fcgr2b, Srpx2, Fbn1, Adh1, Serpinf1, Adcyap1r1, Nrp2, Fkbp7, Col4a2, Plod2, Rnase4, Inmt, Col5a2, Bicc1, Col27a1, Aox3, Epha3,
St6galnac3, Ddr2, Tbc1d2b, Kera, Rgcc, Bgn, Serpine1, B4galt5, Crabp1, Otulinl, Sgce, Abi3bp, Reck, Rnf144a, Cbr2, Ccdc80, Fn1, Frem1, P3h1, Nos1, Mmp2, Wif1, Adamts12, Lrrc32, Cpxm1,
B3gnt9, Srgap1, Postn, Igf1, C1s1, Ank2, Ccnd2, Fads3, Cfh, Sfrp1, Trf, Msmo1, Enpp3, Chl1, Mmp19, Hoxd8, Slit2, Armcx3, Pcdh9, Pdgfra, Dgcr8, Pdzd4, Rassf2, Lrrc15, Gria3,
Cpz, Fibin, Ckap4, Grem2, Ifi205, Tll1, Dkk2, Enpep, Creb3l1, Nid1, Zeb1, Ppic, Svep1, Fkbp9, Ptger3, Anpep, Axl, Yy2, Tfpi, Ppp1r14c, Efcab3, Ptprd, Ms4a4d, Hmcn1, Cd248,
Adam23, Tnfaip6, Pagr1a, Cdh11, Rarres2, Gramd1b, Pla2g7, Dab2, Mfap5, Sparc, Lox, Ntrk2, Cpe, Lrrc17, Ptprz1, Crispld1, Slit3, Loxl2, Fbln5, Sfrp2, Stc1, S1pr3, Spp1, Col3a1, Mfap4,
Olfml3, Hp, Sema3a, Grb10, Col1a2, Scube1, Col5a3, Col6a3, Fkbp14, Plxdc2, Adamts2, Kif1a, Ugt1a6a, F2r, Hsd11b1, Gask1b, Impact, Slc27a6, Ndnf, Mmp3, Lamb1, Plpp3, Aebp1, Zeb2, Abcd2,
Chrm2, Trib2, Rcn3, Pdk4, Dcn, Lpar1, Col4a1, Ttyh2, Htra1, Lsp1, Dpep1, Ccl11, Abca8a, Col6a1, Prex2, Srpx, Gja1, Spon1, Il1rl2, Col1a1, Ctsk, Efemp1, Islr, Pcdh19, Clmp,
Colec12, A2m, Stk32a, Col15a1, Hc, Col6a2, Fbln7, Vstm4, Atp1a2, Slc4a4, Igfbp4, Pdgfrb, Prkcb, Nnmt, Lpl, P3h3, Apod, Lum, Fstl1, Aldh1a1, Fgf10, Gpc6, Mertk, Calcrl, F5

Down-regulated or lower (250):
1700109H08Rik, 4930523C07Rik, 5330438D12Rik, Aatk, Abat, Abcc2, AC244694.1, Acsf3, Acvr1, Adam10, Adamts18, Agr2, Aif1l, Aim2, Ap3m1, Apobec1, Apof, Asb14, B4galnt1, Bahcc1, Bcl2a1a, Bhlhe41, Bmp3, Brinp3, C3ar1,
Ccar2, Ccdc150, Ccdc167, Ccdc92, Cd160, Cd5, Cd74, Cdc14a, Cdc42ep3, Cdh13, Cdk17, Cdyl, Cetn4, Chd6, Chlsn, Chrac1, Cnnm2, Cntn2, Col17a1, Corin, Creb3l4, Cutal, D630039A03Rik, Ddx19a, Ddx28,
Ddx54, Dpysl5, Dusp19, Eif3s6-ps4, Eno4, Entpd6, Eps8l1, Exoc4, Fam3b, Fam53a, Fancc, Fbf1, Fblim1, Fbxl2, Fbxw10, Fdft1, Garin4, Gdap1l1, Gdf9, Gimap3, GM10571, Gm11764, Gm12080, Gm12263, Gm12978,
Gm13577, GM15440, Gm15807, Gm15824, Gm17082, Gm17669, Gm18821, Gm21083, Gm21190, Gm26980, Gm38393, GM42742, Gm5809, Gm6611, Gm9174, Gng7, Gprin3, Grb14, Grik3, Grin3a, Gtf3c5, Gtse1, H2-Ab1, H2-Eb1, H2-M2,
H4c11, H4c12, Hdac8, Hes1, Hspa2, Ica1l, Igf2bp2, Irf2bp1, Itih2, Itk, Kdm4d, Klhl29, Kmt5c, Krt4, Ldhc, Lipc, Lrrc56, Lrrc71, Lsmem1, Ltbp2, Lurap1, Ly6a, Ly6e, Maml3, Map3k12,
Mast2, Mboat1, Mcm4, Med18, Mettl18, Mettl3, Mia2, Mical2, Misfa, Mllt3, Mrnip, Myh10, Myh7b, Myof, Nckap1l, Ncoa4-ps, Nek2, Nek7, Niban1, Nobox, Arc, Nr1h5, Nrg4, Nrip1, Or10ad1,
Or2y8, Ovol1, Oxtr, Palb2, Parp12, Pdk1, Pfkfb3, Phc1, Pls1, Plscr3, Pnkp, Podxl, Popdc2, Pou2af1, Pp2d1, Ppard, Ppfibp2, Ppil1, Ppm1n, Ppp2r2b, Prg4, Prorp, Prr11, Pstpip1, Ptdss2,
Ptprc, Ptprt, Pycard, Rab19, Rad51ap1, Rbm44, Rbpj-ps3, Reg3g, Rev3l, Rhox4c, Rin2, Rassf4, Rnf38, RP24-152F23.5, Rpusd4, Rtn1, Rtn2, Saxo2, Scarb2, Scn5a, Sec14l3, Serpinc1, Sgo1, Sgsm3, Shcbp1l, Slc22a26,
Slc24a1, Slc24a3, Slc37a1, Slc38a1, Slc5a8, Slc7a6, Slco2a1, Sorcs1, Sox6, Spa17, Spag6l, Spata31g1, Specc1, Speer4d, Speer4e2, Srrm3, St6galnac2, Stc2, Taf1c, Taf6l, Tbr1, Tgm1, Timp4, Tle6, Tmem126a,
Tmem150c, Tnfsf9, Tnn, Trp53i11, Tsga10, Tspyl3, Ttc21a, Ttc9, Ttll5, Tubd1, Twnk, Txk, Ubald2, Unk, Vangl2, Vmn1r-ps145, Vsnl1, Wnt16, Zfat, Zfp37, Zfp72, Zfp750, Zfp90, Zranb3

Gene list: Gai2 Smoothened-Stimulated Mammary Proliferation GSE70210 2
Study: GSE70210
